# PSMC3IP

Organism: Homo sapiens
Source: CM4AI KOLF21J CRISPRi Gene Perturbation Atlas, Harmonizome

Up-regulated genes (275):
SYCP1, DRD4, GJA5, SCGN, C10orf71, DNMT1, HLA-DMB, RETN, PDE6C, ERAS, ARPP19, GLIPR1L2, ZC3H12D, UGT2B4, OR10AG1, KIAA0319L, PRR4, RPS2, FLVCR2, IL22RA1, BAHCC1, CALR, MED31, MAN2C1, TMEM236,
OCIAD2, PNPLA2, GDNF, SPATC1, FAM161B, ZNF823, ZNRF2, GNAT1, DLK2, NXNL1, IFITM5, C4orf17, SPATA31H1, TARBP1, UBB, ZNF540, THEM5, PIAS4, DMRTC1B, VCX3B, HSPA14, SP7, HCRT, TBC1D10C, KLRK1,
KRT27, GJB3, TH, ARL14EP, TLE7, DUXB, LY6H, CDH3, TMEM125, NTRK1, GBP6, MPP4, EFNA4, HRG, CD1C, GAPDH, MYL3, TSPAN19, RPS3, GJC2, ENPP3, KCNK18, SDR16C5, SYNGR1, OTOP3,
SLC2A5, PRPSAP1, MT1M, TSPAN32, TERB1, NKX2-6, ZNF653, FADS2, ZNF705D, NAA11, TEX13C, PLN, RSPRY1, DUSP11, DYNLRB2, SSU72, TMEM275, MYO1G, PRICKLE4, OXSM, ABCA13, SIX3, EIF5AL1, HPGDS, CTAGE15,
GPRC6A, FAM20A, TBX1, CSAG2, FGF21, RASGEF1C, C1orf105, GALR3, COMMD7, MYEOV, GATD3, ADAM20, ZBTB42, TACR2, C16orf54, GRIN1, IL1R2, VCX, SPDYC, DCT, GSTA1, PFN4, HLF, CXCL2, GOLGA6A,
GRIN3A, OR52E8, DKC1, DRC5, IFT70A, NLRP6, RSPH6A, MMP10, VMO1, SPATA18, CLEC3A, LCN9, CEACAM21, SLC22A24, ZPBP, NLRP11, HMGCS2, EPO, KLK3, CCDC175, TPBGL, BHLHA15, MSANTD5, SULT2A1, PRDX1,
ACOT1, SERPINC1, GYPB, PTPRE, MORC1, DGKG, CELA1, FAM90A26, RPEL1, GIPC3, DPYS, SLC50A1, RPL5, ASB4, NID2, OPRL1, ISL1, SLC32A1, SRP14, SLC6A12, NHLRC1, HECTD3, NKPD1, CITED1, METTL14,
TIMD4, DRD5, OVOL3, LTBP2, AFF1, JOSD2, PRR23A, RGPD8, DHH, ADAMTS9, CALCA, ACTB, ADRA2C, RUNX3, CARD6, BMP5, AANAT, SCG2, LDHC, CTSS, ZFYVE21, CNIH3, MAB21L2, CALHM4, TBXA2R,
EPS15, ZIC4, ANXA8, MFNG, PTMA, PRSS55, GUCY2C, C18orf63, PRDM6, CLEC19A, ANKS3, SEC11C, DPEP2, POU5F1, MOBP, EBF4, ZNF789, MMP23B, BCO1, CMPK1, KCNJ1, TMIGD2, RIPK4, LYNX1, CHRNB3,
CNTNAP4, CT55, PCDHB13, GPR135, IRGQ, NLRP10, CELF3, ANKRD62, MYO1A, ZNF514, CALHM5, WNT8A, MSMB, HHEX, FOXD1, SFTPB, GATA3, OR5P3, USP20, TPT1, OAZ1, GPR85, MAGEB2, NR1D2, PLCXD3,
FOLR2, PTPN22, MSLN, FOXN4, ODF4, PHOSPHO1, LAMB3, FAM177B, RNF212B, RAG1, TRPC5, BLMH, TMIGD1, TMSB4X, MPIG6B, CYP4F12, F2, SPINK4, SMIM15, SPANXC, GZMA, GP1BA, CD6, RTN4RL1, CEACAM20
